Organism: Homo sapiens
Source: Harmonizome dataset CMAP Signatures of Differentially Expressed Genes for Small Molecules
Set type: small molecule perturbation
Association: gene-small molecule associations by differential expression of gene following small molecule perturbation
Measurement: gene expression by microarray

Increased expression (99):
ADORA1 AFF2 APBA2 ARG1 ARTN ASAP3 ASPSCR1 ATG10 AVPR1B BTBD8 C14orf132 C1orf54 CASKIN2 CEP170B CNPPD1 CNTN1 CSF1R CTBP2 CYLD CYP2C8 DGCR8 DMXL2 DNMT3A DOCK6 DRD2
EGFL7 EIF2S2 EML3 EPOR ERMAP EXO5 GNL3L GRAMD1C GRINA GRIP2 GRM8 GYPB HCFC1 HPS4 HR HROB IDUA IGHG1 INPP4A ITPR1 JAK2 KLHL25 LILRA6 LRRFIP1 LZTR1
MAP2K5 MAP4K2 MED18 MRTFA NDRG4 NFATC4 NGDN OVGP1 PARP3 PICK1 PITX1 PLA2G2A PLTP PODNL1 PPP2R3B PRSS53 R3HDM1 RAD54L2 RIMS2 RIMS3 RNF31 RPGRIP1L RPS6KA2 SAYSD1 SDC3
SIPA1 SLC24A1 SLC7A9 SLC9A5 SRD5A3 STAT6 STK17A TAB1 TAF6L TENT5C TFPI THAP3 TIMM50 TMC6 TNS1 TP53I11 TRAIP TRAK1 TSC22D4 TYRO3 VDR ZFP36L2 ZMIZ2 ZNF609

Decreased expression (99):
PDIA3, AMT, TRPV1, SPATA2L, SP1, DAPP1, LINC00339, SLN, PGGHG, WDR91, SGCG, PRR4, LIME1, EEF2KMT, ZSCAN31, ZBTB6, GMPR, ZNF124, TSPAN1, ATG16L1, ZNF606, TOLLIP, LTC4S, OCLM, PTK6,
IKZF5, PPP1R3C, ENTPD5, ABHD17B, HLA-DMA, FUT4, TAF15, FER, NUP42, MMP2, CYP2R1, MSI1, TMEM209, FAM204A, EHHADH, OR7E156P, ATP8B2, DVL1, QPCTL, PDK1, DDX6, MAP3K8, FLCN, ODAD2, RTL10,
SLC3A1, H2AC16, CACNA2D2, ZNF652, MBNL3, DNAAF11, RUSC2, AGMAT, LMNB1, FRS2, RSPH14, NPFFR1, SLPI, INCENP, TLN1, GSTT1, C21orf91, CGREF1, IFT54, TRPV6, CLCN5, EPB41L5, GSTA4, EXD3, ZNF134,
BBOF1, FILIP1L, PCOTH, WWC2, GPR176, CEMIP, C8orf44, TMEM242, TMEM45A, TFF2, PGBD5, CYP4B1, LAMP3, PHEX, SCML2, ZNF816, CNGB3, TBX19, CENPO, PIP5K1A, NEK11, TMEM254, MICOS10P1, CAMK4

Gene list: naringin-3286
